# K562 PJ34 1ΜM 24H

Organism: Homo sapiens
Source: Enrichr library Sciplex Drug Perturbation Signatures 2025
Set type: genes differentially expressed after treatment with a drug or compound
Resource: https://jaspar.elixir.no/

Up-regulated or higher (500):
CAP1, ENO1, MACO1, ASH2L, TSLIG1, RBM25, KATNIP, DEK, CMC2, SDAD1, ITFG1, FAM120B, KAT2B, HNRNPDL, TUBA1B, QKI, UBTF, WDR43, TRPV2, CLASP2, BAIAP2L1, TOP2B, ESYT1, TPI1, MECP2,
AQR, SNRPA1, FRRS1, ADH5, NCEH1, TUT4, GOSR1, ATP11B, RSPH3, GRIPAP1, PSMD2, PRRC2C, ELL2, VWDE, UBE2N, NCOA6, GRB2, TBC1D22A, KLHL21, KLHL23, ARHGAP4, MMAB, REV1, FAM114A1, AMBRA1,
TUBD1, RBM4, KPNA3, MTREX, RBFOX2, ACYP2, BRAF, SCMH1, TMEM273, METAP1, SNX6, MOB3A, RBM33, VWA8, ZFYVE16, UBXN4, ARHGAP25, MTHFD1L, MTHFD1, TMEM168, IGF2BP3, SBF2, TFRC, RCOR1, COPE,
SEPTIN11, RTF1, NFATC3, PPIL2, WIPF2, NAA25, SLC27A2, HOOK2, MORC2, BSG, TAF3, CREBBP, EMSY, CALR, NKTR, ZFC3H1, RUFY2, SPPL3, POC1B, XPO6, AUH, GOLGA2, RPTOR, RPL32, RPS6KA5,
GCLM, ST6GAL1, RABGAP1L, PPP1R8, NPAT, RSBN1L, LYPLA1, KMT5B, PHF20, ATP5F1B, LOC112694756, TRIM27, SYNCRIP, TEX15, SRRT, SENP5, NACC1, PRRC2B, SF3A3, NUP133, SLC1A5, NIPBL, EIF4G3, PHF14, OGA,
TRAPPC9, PPP1R9B, NLRP1, ARID1A, PRKRIP1, RHOBTB3, DDX56, ZNF148, DENND1A, GSPT1, SMARCA4, UBP1, PPP6R2, ZFAND6, GOLGA1, IWS1, MICU1, KMT2C, SLC38A6, HSP90AA1, DHX9, VKORC1L1, PRP4K, SRSF11, UBE2L3,
SUSD1, GSE1, PIAS1, RAB27B, CNST, SH2B3, EMC3, TKT, TUBB, PTPRA, PLEKHA2, IPO9, GATA1, ZNF611, COL21A1, WDR44, ATP2A2, VCL, UBE3C, TXNDC12, TMEM59, RPS9, TRAK2, YIF1B, DNAJC5,
TRRAP, RNF24, CUX1, GATAD2B, TNIK, PSMD5, TMEM165, KCNK1, PPP3CA, GNL2, FOXJ3, RAP1B, CEP170, GLO1, TFR2, RSRP1, BRIP1, ANXA11, LATS1, CLSPN, MAD1L1, ERO1B, PPP1R12A, URB1, SPATS2,
USP33, ARID4B, LMNA, ANP32A, TTC3, HADHA, MBD4, SSH2, PTPN1, GAPVD1, DPY19L1, CCS, PKM, LRIG1, RBM20, CHCHD2, UBAC1, ZC3H3, AHCTF1, EIF3I, TBC1D15, GTF2H3, USP34, FBXL20, MAN2A1,
BAZ1A, DCAF1, DDX46, BRD9, STON2, HBG2, EIF3L, TAX1BP1, WDR89, SEC24B, SPIRE1, SERTAD2, PRDX5, STXBP5, MTHFR, DAPK1, GPATCH8, WDR11, BICRAL, CTSB, MED13, GOLGA8A, ATG7, DMXL1, FRS2,
THADA, PPM1E, SRSF4, HIBADH, SHLD2, SPPL2A, APPBP2, MLLT10, PTPRS, ATP2B1, ZNF440, THUMPD2, SMG5, NLK, MICAL3, SORCS1, MYADM, NONO, USP9X, PRDX1, MCAM, NCAPG2, TGOLN2, OXNAD1, RPS27A,
ATF6, CCNT2, SLC29A2, ZNF804A, GMEB1, MAP4, TBC1D4, EIF3B, PTDSS1, VPS53, POM121C, KPNA6, UPF2, GPATCH2L, MTPN, ARHGAP6, HBG1, BCAS3, ZER1, DHDDS, HNRNPA1, ATRX, UBE2B, SF3B1, ZNF821,
ECPAS, SMG1, MAN1A1, WNK1, SUV39H2, FUS, PA2G4, ARID3A, PRKDC, NUP54, IFNAR2, MAPKAP1, PTPN11, PHF19, BAZ2A, ADAMTS14, SAMTOR, PRNP, DOCK7, RAPGEF2, COX5B, DGKH, KMT2D, NIBAN2, PHIP,
HDGF, ATP1A4, HEATR1, FCHSD2, ST3GAL5, REXO1, ATP5F1A, QRICH1, FASN, YWHAQ, EVI5, PEAK1, STIM2, PRMT3, AK1, LRRFIP2, TBC1D5, CWF19L2, SETDB1, CASS4, DOCK9, UBE2V2, PTBP1, RAB10, BABAM2,
FANCI, ARHGAP24, PLIN3, COA1, GBE1, ATP1B3, TBC1D22B, FANCC, EIF4G2, SLC25A16, KEL, KIF13A, SFI1, BBS7, KCNQ5, DIAPH1, GLYAT, RAP1GDS1, U2SURP, CDKAL1, SLC11A2, CEP95, ATOSA, STAM2, GOLM2,
R3HDM2, ZNF106, CAPZA1, UIMC1, PSMB1, UBB, BAZ2B, NUDCD3, SUCLG1, SAMSN1, HM13, KDM5B, CPSF6, HIRA, GAPDH, DYM, FLOT1, FAM13A, CPPED1, PSPC1, SEPTIN7, KDM6B, ACTR3B, USP37, AHCYL2,
HNRNPR, PSMD4, MCPH1, MSI2, MORF4L1, GOLPH3, USP54, ABCF2, RREB1, RPS8, GATAD2A, ATL2, ATP2A3, DDX6, USP20, DNAJC1, ACTN4, KDM2B, NECTIN2, SSBP2, ZNF267, RIC8B, ARHGEF2, SIPA1L1, BCAT1,
PGRMC2, NAPEPLD, SMCHD1, EML4, UBE2D3, MYO18B, RB1, COQ4, RSRC1, SMG7, ERP29, FLNA, POLR1B, IMMP2L, TFDP2, ANKRD28, PHF21A, SLC60A2, SH3BGRL3, EIF4ENIF1, DPF3, MYH10, POU2F1, CHST11, ATXN2,
HSDL2, MAP3K2, SCAPER, CAB39, HIVEP3, PI4KA, OGT, RSL1D1, ICAM4, TYW1B, EPS15, ITM2B, PRKCE, WDSUB1, MUSK, STAT3, ERCC1, PRAME, SEC24A, ATP5MF, CBL, PCGF5, DNPEP, EXOSC6, CDH12,
ESYT2, CXXC5, UBR2, PBX2, LMAN1, IQGAP1, ASXL1, CBFA2T2, MCM5, RBM39, CD47, CHD8, TMF1, NPEPPS, MBOAT7, THOC2, HSP90B1, TP53BP1, RNF170, NIPSNAP2, SEMA4B, ACVR1, PLD3, WDR59, EIF2S2

Down-regulated or lower (497):
AAK1, ABCC4, ABCC5, ABHD5, ACACA, ACBD6, ACIN1, ACSS2, ADAMTS3, ADARB1, ADD3, ADGRB3, ADGRE2, ADNP, AFF4, AFG3L2, AGAP1, AGO2, AGPAT3, AHDC1, AHI1, AIG1, AKAP8L, AKAP9, ANK3,
ANKRD11, ANKRD12, ANKS1A, ANTXR2, ANXA1, ANXA2, AOPEP, ARFGEF1, ARHGAP11B, ARHGAP5, ARID1B, ARID2, ARL15, ARMC8, ARRB1, ASH1L, ASPM, ATAD2, ATAD2B, ATF5, ATF7IP2, ATP5MC2, ATP6V0A1, ATXN7L1, B2M,
B3GALNT2, B4GALT2, BCOR, BDP1, BIRC6, BLM, BMP2K, BRCA1, BRIX1, BTNL9, CADM2, CAMK2G, CAMSAP1, CAPZB, CARD11, CARS1, CAVIN1, CBFA2T3, CCDC6, CCNF, CCSER2, CD151, CD63, CDC42BPA, CDC73,
CDCA2, CDK17, CDK19, CDK6, CDK8, CENPE, CENPF, CEP192, CEP57L1, CFH, CFLAR, CHD1, CHD3, CHML, CLASP1, CLCN3, CLIP1, CLTC, CMBL, CNKSR3, CNNM4, CNOT1, COLGALT1, COPG2, CPED1,
CREB5, CTBP2, CTDSPL2, DCP2, DCTN4, DGLUCY, DHRS3, DIAPH3, DLAT, DMD, DMTF1, DNAJC10, DNAJC13, DNAJC7, DNAJC9, DOCK8, DPEP2, DSTYK, DYNC1H1, DYNC1LI2, E2F3, EARS2, ECHDC1, EDARADD, EEA1,
EIF3H, EIF5AL1, ELOVL6, ENKUR, EPC2, EPRS1, ERI1, ESF1, ETV6, EWSR1, EXOC6, FAM178B, FANCD2, FBXL13, FBXO28, FDPS, FGF13, FGGY, FHIT, FNDC3A, FNDC3B, FOXK2, FOXN2, FOXO3, FTO,
GAB2, GABRG3, GALNT5, GAN, GART, GATD1, GCFC2, GDF15, GDNF, GFM1, GFPT1, GIGYF2, GLMN, GNA13, GOLGA4, GOLIM4, GPCPD1, GPHRA, GPSM2, H2AC6, H2AZ2, HECTD4, HEPH, HIVEP1, HLCS,
HMGCS1, HNRNPD, HOOK3, HPCAL1, HSP90AB1, HSPD1, ICE2, IGF2BP2, ILF3, IMMP1L, INTS6, INTS7, IPO7, ITGA5, JAK2, JARID2, JMJD1C, KANSL1, KCNK5, KDM6A, KHDRBS1, KIAA0319L, KIF11, KIF14, KIF2A,
KIF2C, KMT2A, KMT5A, KNL1, KRT8, LARP4B, LMAN2L, LMBR1L, LMTK2, LONP1, LRIF1, LRRFIP1, LYN, LYRM4, MACF1, MADD, MAGI3, MAGT1, MAP1B, MAP4K3, MAP7, MAPK1, MAPK8, MARCHF3, MARCHF6,
MBD5, MCM10, MCU, MDM2, MED12, MED13L, MEF2C, MEIS2, METTL15, METTL8, MGAT5, MIA2, MIA3, MIS18BP1, MKI67, MMS19, MORF4L2, MRPL37, MRPS25, MRTFB, MSL2, MTMR9, MVD, MYB, MYBL2,
MYCBP2, MYO1D, MYO9A, MYSM1, MZT2A, NALF1, NAP1L1, NBAS, NCAM2, NDUFB9, NEBL, NEK7, NF1, NFE2L2, NFX1, NIBAN1, NOL9, NRDC, NSD3, NSMAF, NSMCE2, NUCKS1, NUDT4, NUF2, NUMB,
NUP107, NUP155, NUP160, NUP205, NUP210, NUP42, ODF2, OLA1, OSBPL3, P4HA1, PABPC1, PABPC4, PAFAH1B1, PANK3, PARN, PCDH9, PCSK6, PCSK7, PDCD6, PDE7A, PDIA6, PDS5A, PDZD8, PEBP1, PELI1,
PFKFB3, PGAP2, PHACTR4, PHC3, PHKB, PICALM, PIP5K1C, PITPNA, PKP4, PLCL1, PLEKHA5, PNKP, POLE2, POLH, PPIG, PPIH, PPM1G, PPM1H, PPP1R12B, PPP4R1, PRKCA, PRKCB, PRKCSH, PRPF40B, PSMB2,
PSME4, PTBP3, PTMA, PTP4A2, PTPN2, PTPRB, PTPRC, PTPRJ, PUS7, RAB27A, RAB2A, RAB31, RAB3GAP2, RAB8B, RABEPK, RACK1, RALY, RANBP3, RBM14-RBM4, RBM19, RBM28, RDH10, REEP3, RERG, REV3L,
RHBDD2, RHOH, RNF213, RNF216, RNGTT, RORA, RPL11, RPL19, RPL30, RPL8, RPLP0, RPS14, RPS15, RPS27, RPS5, RPS6KA3, RTN4, RUNX1, SACK1A, SBNO1, SCAF4, SCAF8, SCARB1, SCD, SCFD2,
SCYL2, SDF4, SDHAF3, SECISBP2L, SENP6, SEPTIN9, SERBP1, SERPINB9, SESN2, SETD5, SFMBT2, SHARPIN, SHCBP1, SLA2, SLC16A1, SLC19A1, SLC20A2, SLC25A21, SLC25A3, SLC25A33, SLC25A37, SLC25A42, SLC2A1, SLC39A11, SLC39A6,
SLC6A6, SLC7A1, SLC7A11, SMAP2, SNX29, SOS1, SPAG9, SPTBN1, SPTLC2, SQLE, SRP72, SRRM2, SRSF10, SSBP3, SSR1, SSX2IP, ST3GAL3, ST8SIA6, STIL, STK17A, STK24, TAF15, TANC2, TBC1D14, TBC1D32,
TBCD, TBL1X, TBL1XR1, TBP, TCAIM, TCERG1, TCF12, TET1, TGFBR3, TIAM2, TIMP1, TMEM135, TMEM161A, TMEM184B, TMEM209, TMEM230, TMEM245, TMEM41B, TNFAIP8, TNRC18, TNRC6B, TP53, TPM4, TPP2, TRAF3,
TRIM24, TRMT10C, TRMU, TRPM7, TSC22D2, TTC28, TTC7B, TTF2, TTLL10, TULP4, TUT7, UBE2D2, UBE2G2, UBE4A, UBR3, UBR4, UGCG, UGGT2, UVRAG, VCPIP1, VEGFB, VOPP1, VPS13A, VPS13B, VPS13D,
VPS26A, WBP1L, WDPCP, WWOX, XRCC4, XRN1, ZBTB11, ZCCHC7, ZCCHC8, ZEB2, ZFAND3, ZFPM2, ZFR, ZFYVE28, ZMYM4, ZNF367, ZNF41, ZNF431, ZNHIT6, ZNRF1, ZW10, ZZZ3
